Organism: Homo sapiens
Source: Enrichr library LINCS L1000 Chem Pert
Set type: genes differentially expressed after treatment with a drug or compound
Resource: https://clue.io/

Up-regulated or higher (54):
RNASE1 BCL11A XIST HOXD1 TNFSF10 HSD17B11 TCN1 DAB2 BMP4 FLRT2 IFITM1 RASSF2 CD40 KCNJ2 KCTD12 TFPI2 DPP4 TFPI UGCG ADIRF HSPA2 SPON1 EDN1 CLEC2B IRF8
MDFIC EFEMP1 NXN ARID5B CFB CRIM1 SERPINB9 PLXND1 AMOTL2 CXCR4 ST6GAL1 SOD2 AHNAK2 IL7 IRS2 TM4SF1 CHI3L1 ID3 MAFF PXDN SMAD6 CA2 PDE4B BIK CRABP2
MMP9 DOCK4 DUSP6 KLK10

Down-regulated or lower (35):
- VDAC1 (voltage dependent anion channel 1)
- SRRM2 (serine/arginine repetitive matrix 2)
- DDIT4 (DNA damage inducible transcript 4)
- FOLR1 (folate receptor alpha)
- GPC3 (glypican 3)
- PHYH (phytanoyl-CoA 2-hydroxylase)
- SORD (sorbitol dehydrogenase)
- DDX3Y (DEAD-box helicase 3 Y-linked)
- NME4 (NME/NM23 nucleoside diphosphate kinase 4)
- GOLM1 (golgi membrane protein 1)
- KCNJ16 (potassium inwardly rectifying channel subfamily J member 16)
- IGSF3 (immunoglobulin superfamily member 3)
- CXCL8 (C-X-C motif chemokine ligand 8)
- IGFBP5 (insulin like growth factor binding protein 5)
- MATN2 (matrilin 2)
- NLGN4X (neuroligin 4 X-linked)
- CTSZ (cathepsin Z)
- ABAT (4-aminobutyrate aminotransferase)
- FLRT3 (fibronectin leucine rich transmembrane protein 3)
- IGFBP3 (insulin like growth factor binding protein 3)
- RCAN1 (regulator of calcineurin 1)
- VEGFA (vascular endothelial growth factor A)
- B4GALT1 (beta-1,4-galactosyltransferase 1)
- LAPTM4B (lysosomal protein transmembrane 4 beta)
- DHRS2 (dehydrogenase/reductase 2)
- EGF (epidermal growth factor)
- PGM1 (phosphoglucomutase 1)
- CSRP1 (cysteine and glycine rich protein 1)
- ADGRG1 (adhesion G protein-coupled receptor G1)
- RPS11 (ribosomal protein S11)
- RPS4Y1 (ribosomal protein S4 Y-linked 1)
- SDC2 (syndecan 2)
- TENT5A (terminal nucleotidyltransferase 5A)
- CYTL1 (cytokine like 1)
- TFRC (transferrin receptor)

Gene set: LJP006 HA1E 24H-MK-2206-3.33
